# GSE134636_2_v_1_dieldrin_mouse

Organism: Mus musculus (genes given as human orthologs)
Source: Harmonizome dataset RummaGEO Drug Perturbation Signatures
Set type: drug perturbation
Association: gene-drug perturbation associations by differential expression of gene following drug perturbation
Measurement: gene expression by RNA-seq

p3 e1 sn r mouse midbrain strain c57bl/6 age 12 weeks old sex male exposure type developmental control vs p3 e1 sn r mouse midbrain strain c57bl/6 age 12 weeks old sex female exposure type developmental dieldrin (RummaGEO, )

Increased expression (5):
DDX3X, EIF2S3, KDM5C, KDM6A, TACR1

Decreased expression (1):
RNF149

Study: GSE134636
Link: https://rummageo.com/term-search?q=GSE134636
